# BTK KO MOUSE GSE2826 SAMPLE 329

Organism: Mus musculus
Source: KEA3, kinase perturbations GEO library
Content: genes that change after a single kinase is perturbed (GEO study)

Genes (247):
Ms4a1, Hdac7, Vars1, Capg, Mcoln2, Ubl5, Zfp36l1, Ybx1, Iglv1, LOC433053, Ighv1-74, Crlf3, IghmAC38.205.12, Phf1, Hk1, Bcl3, Ccr6, LOC67527, Cog6, Igkv2-112, Fcgr2b, Smim14, H2-Oa, Ctsh, BC094435,
Rpl10, Rps10, LOC674800, Fcer2a, Msn, Rbm42, Notch4, Cd24a, Coro1a, Rps7, Sec61b, Rps11, Dnajc9, Igkv4-68, Igkv4-72, Man1a, Ppp4c, Cdc37, Naca, Scd1, Snx2, Igkv8-30, Igkv1-117, Ighd, Ighv14-2,
Lsp1, Blk, Rpl13, LOC100045292, Atp2a3, H2ac6, Il16, Rps23, Cd79b, Rpl27a, Hcls1, Actb, Rap1gap, Adam19, Id3, Mcl1, Gapdh, A530040E14Rik, Bmyc, Rpl37, Nfatc1, Igkv16-104, Lyl1, LOC544903, Igk-V28,
Lypla2, Cd2, Akr7a5, Igk-V1, Cd19, S100a11, Erdr1x, Calm1, Rps2, Tspan32, Ighm, Ciita, Snrpd2, Cd22, Rps17, Rpl7, Gspt1, Clic1, Ptprcap, H2-Aa, Igkv4-58, Igkv6-15, Rplp0, Rpl6, Adcy7,
Slc50a1, Lrp10, Nek7, H2-Ob, Igk, Igkc, Rpl36, Rpl7a, Npm1, Gimap4, Pgls, Nfkb1, Ltb, Igkv12-46, Mthfs, Lmo2, Ddx5, Mknk2, Tmsb10, Ephx1, Igkv4-59, Rpl28, Xist, Imp3, Il4i1b,
LOC100505009, Cxcr5, Sh2b3, Cd83, Psmb3, Nop53, Rhoh, Igkv4-71, H2-Ab1, Mif4gd, Ighv7-2, Arhgap45, H2-Eb1, LOC634594, Mtv43, Ighv1-54, Eno1b, Rps5, Rps3a1, Map4k1, Eef2, Hdac1, Cfl1, Adck1, Jchain,
Rpl27a-ps4, Arpc4, Blnk, Prkcb, Bcl6, B4galnt1, Rps19, Gimap1, Ly86, LOC382693, Pax5, Igkv4-55, Psma3, Dtx1, Arhgef1, Recql5, Arhgdib, Ptpn1, Eif3g, Pcbp1, Rnf167, Rps27rt, Rpl18, Mir142hg, Fam107b,
Igkv4-70, Bcl2, Cd74, Hip1r, Rpl34, Nsmce1, Mef2c, Iglc2, Pold4, Rpl21, Rogdi, H2-DMb2, Retreg1, Rpl10a, Napsa, Gm10845, Igkv4-74, Rraga, Ptpa, H2-DMb1, Aamp, Clk1, H3f3a, Txndc5, Ppp2r5a,
Ccng2, Sesn1, Cd72, Rps26, Serp1, Cd38, Bcl2a1d, Txndc16, Igkv6-23, Igkv4-91, Dusp2, Pxk, Strbp, Cd52, Cd37, Slfn2, Ncf4, Srpk3, Gm6570, LOC100046359, Rabac1, Shisa5, Gm10221, Plac8, Rpl8,
Tmod3, Pde7a, Rac2, Plekho1, Btk, Rps16-ps2, Rpsa-ps10, Psme2, Rps27a, Rps15a, Ldb1, Rps3, Ppdpf, Eif3c, Rpl41, Bid, Tbl1xr1, Grcc10, Commd4, Ptpn6, Atp5f1e, Cd79a
